# Active Inactive Systemic Juvenile GSE147608 1

Organism: Homo sapiens
Source: Enrichr library RNAseq Automatic GEO Signatures Human
Set type: genes differentially expressed between conditions of a GEO RNA-seq study

Up-regulated or higher (250):
EIF4A1, CLIC1, ENO1, UBA52, RPL11, EIF3M, FTL, SRSF1, PRDX3, CD37, RPL28, EIF3K, PSMD13, OS9, HADHA, LIPA, HSD17B4, SET, DUSP3, FUCA2, ACTB, TMUB2, RPL7A, GAPDH, EIF4E2,
RPSA, PPIA, HTATIP2, CCT4, UBB, CAPZB, LMO2, NSUN2, YBX1, PSMB1, RPS2, HSD17B11, MRPL51, VAMP8, SDHD, P4HB, CAT, ZDHHC7, OAZ1, ARPC3, GRB2, PSMA7, SQOR, RPS10, RPL18A,
TPI1, BCCIP, CNBP, NBPF14, RPL6, LAMTOR5, RBM3, MFSD1, METTL9, NPTN, RPL26, PGD, EVI2A, RPL38, RPS3A, SCPEP1, NPC2, RPL14, RPL37A, RNASEK, NACA, HNRNPF, RPS18, RPS23, RPS6,
GHITM, XRCC6, TKT, CAMKK2, SDHB, S100A6, NARS1, S100A8, IL6R, PSMC5, PDIA6, SDF2, SAT1, STAT5A, RASSF2, RPL27, CLEC4A, ARLN, CTSD, EEF1B2, GSTP1, SLC7A7, HK1, TMBIM6, DHRS7,
S100A9, RPL29, CNPY3, RPS19, RPS5, PCMT1, CMAS, TNS3, TSG101, SF3B2, DNAJC5, ATP6V1G1, SARS1, NOD2, GABARAP, DYNC1I2, RPLP2, TMSB4X, ITGAM, RPS11, EIF4H, CDK5RAP3, RPL30, RPL18, MYL12A,
EEF1G, FAU, IFITM2, RTCB, PGAM1, SNU13, EIF3B, USP22, ALDOA, IFI30, TPD52L2, PARL, NDUFS2, MICU1, RPS15, COLGALT1, RNF114, RPS3, RPL23, ATP5PB, ATP5PF, FLII, RPL24, HCK, TYROBP,
RPL23A, VCP, POMP, RPL19, SYK, TIMMDC1, SNHG32, RPS15A, ATP5MC3, CD48, RAN, COX4I1, SLC25A5, RPL13, SPG21, PFDN5, DCTN2, ARPC2, SUMO2, SERPINB6, HMGN2, GMFG, OTULINL, RPL13A, EIF3I,
SRSF9, PTMA, RPL9, PSMA5, S100A4, TIMM23, PSMB4, CCT5, SEC11A, H3-3A, FPR1, RPS12, RPL21, RAB11A, PCBP1, PSME1, DDX41, ATP6V0D1, TMSB10, CIAO2A, CD63, BTK, CCT7, SNRPD3, ACTG1,
CCT8, EMC7, RPLP1, SLC25A3, CPVL, CD14, ATP5MJ, ATP5F1C, MTMR3, CSTA, UBE2L3, RPLP0, PSMD2, SIDT2, CDC50A, FAM32A, ATP5MG, RPS27A, UQCRC2, RPS4X, GRN, AC010970.2, DBI, PLEKHB2, TALDO1,
RPN1, RALB, PCBP2, MYL6, RPL8, PRDX1, RPL3, RTF2, RPL39, LAMP1, RPS20, COX5A, PSAP, RPS8, RACK1, UBC, IFNGR1, LTAP1, IST1, DAP, RPL22, CTDSP2, RPL17, OSTF1, RPS14

Down-regulated or lower (250):
ABCC9, ABHD12B, ABO, ACP6, ACSM2A, ACSM2B, ACVR2B, ADAT2, ADD2, ADGRF1, ADH4, AGAP1, AK5, AKR1B15, AL023806.1, ANK1, ANKEF1, ANKRD20A19P, ANKRD36BP2, AOX2P, AP3B2, APOL4, AQP3, AR, ARHGAP28,
ARHGEF9, ARL10, ARMCX4, ASB4, ATP6V1G2, ATXN3, BDH1, BX004987.1, C22orf46P, CAPS2, CCDC125, CCDC169, CCDC171, CCDC180, CD247, CD40LG, CFAP69, CFAP92, CFAP97, CHMP1B2P, CLUHP3, CMSS1, COBLL1, COG6, COL19A1,
CORO2B, CSPG4P12, CSRP2, CSTPP1, CYP46A1, DGKA, DIPK2B, DLG3, DNAH11, DNAJC6, DNAL1, DOK6, DSP, DZIP3, EFCAB5, EFHC1, ELN, EPB41L4A, ERVW-1, FAM111B, FAM120C, FAM47E, FASLG, FBXO15, FCRL5,
FGF13, FIRRM, FYB2, GABRB2, GABRP, GAL3ST4, GOLGA2P5, GOLGA6L9, GOLGA8J, GPR137C, GSTM2, GSTO2, HACD3, HELB, HEMGN, HEMK2, HHLA1, HLA-L, HNRNPA3P15, HOOK1, HYKK, IGLON5, IKZF4, IRAK1BP1, ITK,
JAM3, KATNAL2, KCNC4, KCND3, KCNJ6, KCTD9P5, KIAA1671, KIR2DS4, KIR3DX1, KLHL3, KLHL33, KLRD1, LAMA4, LIMD1, LINC00680, LINC02898, LINGO2, LMO7, LRP2BP, LRRK1, LTBP3, MACC1, MCM8, MDC1, METTL21EP,
MPIG6B, MT-ATP6, MT-ATP8, MT-CYB, MT-ND2, MT-ND4, MT-ND4L, MT-ND5, MT-ND6, MTATP6P1, MTND1P23, MTND5P11, MTND6P4, MTRFR, MYLK, MYO5B, MYOM3, MYORG, NBPF1, NBPF3, NCKAP1, NIBAN3, NOS1, NUMBL, NUTM2HP,
OBSCN, OLA1P3, OPHN1, OTUD7B, PARP15, PASK, PAX5, PBX1, PDE3A, PEAR1, PLAG1, PLEKHA1, PLXDC1, POTEC, POU2AF1, PPIAL4G, PPP2R1B, PPP2R2B, PRDM11, PRRG3, PRSS23, PTPN3, PXYLP1, RGMA, RHOH,
RP1-130L23.1, RP11-1023L17.1, RP11-10O17.1, RP11-12A20.7, RP11-308D16.2, RP11-460G11.2, RP11-693N9.2, RPL23AP7, RTKN2, SALL2, SBK1, SCD5, SCGB3A2, SEPTIN4, SEPTIN7P2, SHC4, SHISA9, SHISAL2A, SLC2A1, SLC2A11, SLFN12L, SPATA6L, SPIN2A, SPTLC3, ST8SIA1,
STARD9, STK33, STUM, STXBP1, SYNM, SYNPO, TESPA1, TET1, TEX9, TMEM106B, TMEM116, TMEM130, TNIP3, TOGARAM2, TPH2, TPTEP1, TSHZ2, TTC22, TTC34, TTC7B, TVP23A, UGT8, UNC80, UQCC1, USP46,
UTS2B, WFDC1, WTIP, ZDHHC14, ZEB1, ZKSCAN3, ZNF365, ZNF37BP, ZNF44, ZNF471, ZNF480, ZNF493, ZNF519, ZNF542P, ZNF558, ZNF571, ZNF585A, ZNF66, ZNF667, ZNF670-ZNF695, ZNF675, ZNF695, ZNF773, ZNF774, ZNF827

Study: GSE147608
